Set: LJP007 HEPG2 24H-CGP-60474-0.37
Species: Homo sapiens
Database: Enrichr library LINCS L1000 Chem Pert
Set type: genes differentially expressed after treatment with a drug or compound
Resource: https://clue.io/

Up-regulated or higher (75):
GALNT12, MMP7, IGHD, ANPEP, ABCC4, MAOB, MYLK, PLA2G2A, SLC3A1, STC1, VNN1, SP110, TNC, TMEM176A, HOXB6, PNMA8A, ENPEP, CD47, SLC37A4, PDZK1IP1, ENO1, PIK3C2B, CASK, RAD51C, NIBAN1,
SPTLC2, PRKAR2B, SERPING1, FOLR1, VAMP8, GATA3, ADD3, RAB2A, TAGLN2, CLU, PPL, AMDHD2, CYP26A1, PTPN6, RIOK3, LEFTY1, BBX, PIK3R1, RCAN1, TFPI, XPO7, EPCAM, CASP7, HOOK2, IFITM1,
KCNJ16, F13A1, LAMP1, EMP1, NRGN, TMEM47, CCR7, PHLDA1, ID4, CCT2, BPGM, TKTL1, SYPL1, TUSC3, NFE2, WFDC2, RBM47, DMBT1, TMEM176B, UCHL1, TXNIP, SCNN1A, EGR1, FXYD2, CAPN1

Down-regulated or lower (90):
ID2, RBCK1, HNRNPD, IGFBP4, IDH3B, CD24, KRT14, QDPR, MARCKS, ZFP36L1, SCAND1, CLTC, HOPX, DPYSL2, GPM6B, FABP7, ALCAM, AKR1B10, APMAP, SNRPB2, SHC1, TGFBR2, AKR1C2, ATP1B1, AKR1C3,
FKBP1A, CSTA, ID1, MKKS, GRWD1, RAE1, PCNA, FABP5, BASP1, TIMM9, RASSF2, FERMT1, SIK1, CES1, LAMB1, CLIC5, IDI1, CEBPA, BTBD3, TMEM97, YWHAE, CD59, S100P, HEATR1, SNRPB,
MS4A3, ANXA3, BAD, TM4SF1, FSCN1, MKNK2, DDX3Y, OPN3, PSMG1, KRT6B, RFTN1, EIF1AY, SLC7A11, ALDH1A1, PPOX, CRK, HMGCS1, ISLR, FDPS, LTBP2, MSMB, PON2, RPS4Y1, TGFBI, CYTL1,
CPA3, AZGP1, CNN3, CCNB2, AKR1C1, CCNA2, EFNA1, NOP56, TRIB3, PLAGL1, NRCAM, ID3, SERPINB2, CCL20, FBN1
